Organism: Homo sapiens
Source: Enrichr library HDSigDB Human 2021
Set type: gene signatures collected for Huntington's disease research
Resource: https://www.hdinhd.org/

Genes (433):
COPS7A, RBFOX3, GRIN2B, GSTM3, RIT2, CDC40, CLSPN, LRP8, MGA, POM121B, ELOVL5, ITGAV, HERC1, TMEM278, REV3L, UQCR10, DYNC1H1, PRMT6, SH3BGRL3, RASGEF1A, INSYN2B, ADGRL3, FBXL20, DYNC2H1, OSBPL8,
RELCH, MESD, GABRG3, TAPT1, MTF2, SRP68, LMO3, VTI1B, NRCAM, MAP1LC3B2, CD47, LRRC10B, ATP2C1, NFASC, PTPRS, POM121, CNNM1, GNAI1, RSRP1, SYT1, VPS13D, NDUFB7, PHIP, CDH11, VPS26B,
NDUFV3, ISLR2, SOX11, ZFHX4, ERP29, CBX4, TMEM59L, SEC61A1, LRRN2, RBFOX2, SYT11, SYT4, ANKLE2, S1PR5, CACNB2, GPR155, ECE1, ROGDI, MATR3, FAIM2, ATP1A3, ZBTB37, GABBR2, ENPP5, NDUFA12,
MT-CYB, FAM3C, ALCAM, CDS2, KNDC1, RAB9B, HSP90B1, SLC2A3, TPM2, GABRB2, YLPM1, NCAN, APOD, BIRC6, HSPD1, PRNP, SORCS2, PDS5B, MLLT11, PPIP5K2, RAC1, SERPINE2, APLP2, ARHGDIA, MAP1LC3B,
SCAPER, LGI1, UBR5, GPM6B, GDPD1, TRANK1, CASP8AP2, CHN1, TSPYL4, AIM2, PRICKLE2, ATP1B1, GRIA2, GPR101, ZDHHC21, COPA, SERINC1, HRK, MTDH, RAB15, ARPP21, CPD, SCYL1, APMAP, MYCBP2,
STMN2, ATP2A2, ADGRB3, HEATR5B, SPOCK2, TRIO, SETX, MT-CO1, SPRN, TMBIM6, PCDH1, ESF1, SLITRK1, SYP, LAMP1, TM9SF2, STK25, ARHGAP10, PDE10A, STT3B, SOWAHB, ATP6V0A1, PRKAR2B, RSF1, ITPR1,
HSPA13, KIF5B, ATRX, SNX13, ACSL3, PRRT3, ALG11, ARPC4, KCNG1, NCAM2, TNFRSF13C, DMXL2, DCX, MANEAL, SLC6A15, MXD1, HEXD, LPAR1, NDUFB10, DNM2, KRT9, FRY, TSPOAP1, TNIK, NALCN,
TSPAN13, ONECUT1, MACF1, ZNF483, PPP2R5B, ATP6AP1, WDR35, CHL1, PCYOX1, DDX20, ASTN1, H2BC5, KCNA1, SNRPD3, CACNB4, RYR1, VMP1, ATP8A1, ADAM23, TIMM8B, EML4, NDUFA2, GLS, SRF, STUM,
BMPR2, FOXK2, JCAD, CYRIA, TMX2, CFL1, RTN3, NRXN1, TPRG1L, RASGRF1, DPP10, CDC50A, SCN4B, DCTN5, TAF1L, TAF1, PTPRA, UBR4, ZNF488, HSPA4, LMBRD1, HERC2, FAM120C, UGCG, NCAM1,
SLC6A1, LRRN3, SCN3B, MBP, IL6ST, PDIA3, SUN2, CUL1, HOMER1, PTCHD4, DDX5, SERINC3, GAPDH, MARCHF6, LRP1, PRKACA, CACNA2D1, SYNGR3, RFTN1, DHX9, EXTL2, RANBP6, SNTG1, CACNB1, NEGR1,
NF1, GPR6, PPIP5K1, CELSR2, PRPF8, TTBK1, MAP1B, CLCN3, MAPRE2, PCDH7, ABHD12, GDA, GABRA1, TAC1, GPRASP1, ATP5PO, DDX3Y, SORL1, BMERB1, NETO2, SLC30A1, WDFY3, OPRL1, EIF4H, ABCA1,
OPHN1, PPP1R1B, SEC62, NEXMIF, WDR7, SELENOM, CCDC47, PCDH11X, KTN1, AKAP11, PCDH19, SEL1L, CRACDL, TRRAP, RGS4, TTC3, AJM1, PRKACB, ROBO2, ZDBF2, LMBRD2, RGS8, NEDD4, SCD, SLC4A7,
MED16, NDUFS5, PDZD8, TNFRSF11A, LAMTOR1, DYNLRB1, NR4A2, HSP90B2P, GAP43, UNC5C, DNM3, NDUFS7, PNMA2, HECTD4, NCEH1, NMT1, NAP1L2, DDX3X, SLC32A1, CPNE8, TM9SF3, ATP1B3, NCDN, SULF2, ATG2B,
REEP5, DIXDC1, PSMD8, ST7L, EDEM3, CANX, TCEAL5, ZNF292, ACTB, NDUFA11, TLE5, DYNLL2, GLG1, NT5C3B, TLE1, TCEAL3, SYT7, SYPL1, PCDH10, CPE, CHP1, HGSNAT, SLMAP, B3GALNT1, TMEM178B,
CDKL2, ARFGEF3, DAG1, CDK16, PTMS, EIF3K, CASD1, XPOT, MAT2A, GABRG2, DUSP14, POM121C, PCDH11Y, SSR3, CSMD3, WBP2, SCG2, CNR1, COX8A, SLC2A14, SNX14, GAD2, ANAPC1, CAPZB, ITM2B,
WDR37, MAPKBP1, TMEM131, GLMN, LRP11, GNG3, NAV1, LY6H, CELF4, TMX4, NRSN2, RNR2, NEO1, SYT12, TCAF1, TSPAN3, SLC4A4, PTPRR, KIDINS220, TRO, ARL3, SEPTIN5, LEMD3, C1D, CNTNAP2,
DOCK10, ACP2, CSRNP3, MAGEE1, SNRNP200, MYH10, MT-ND1, PCSK1N, NPY1R, CSRNP2, DIP2B, NLGN3, FOSB, FLRT1, POLR2A, CLCN4, ROBO1, BPNT2, NEURL1B, GANAB, SV2A, MED25, MAP9, PCM1, GPM6A,
CLSTN1, NAPB, MRAS, PCDHB6, ITM2C, LRIG2, LAPTM4A, SEMA3A

Gene set: Genes Changed In Astrocytes Of zQ175DN Vs HdhQ20 PMID32681824
Study: PMID:32681824
